Organism: Homo sapiens
Source: Harmonizome dataset NIBR DRUG-seq U2OS MoA Box Gene Expression Profiles
Set type: drug perturbation
Association: gene-drug perturbation associations by differential expression of gene following drug perturbation
Measurement: gene expression by RNA-seq

Increased expression (253):
MT1E, ITM2C, RPS2, FTH1, RPL19, EIF4EBP1, UPP1, NNMT, BLVRB, ATF4, MT2A, NFKBIA, S100A6, RPL15, RPL3, RPL37, NOP53, RPL13A, SERF2, NUPR1, SCNN1A, CD63, SQSTM1, SLC3A2, RACK1,
BEST1, RPL35, MRPL13, RPS18, PHLDA3, RPL4, EEF1A1, RPL7A, EEF1D, FTL, RPSA, RPL11, BEX2, RPS19, RNF145, TRIP6, HS1BP3, SMIM29, SAA2, VAT1, FAU, RPS4X, HCFC1R1, EIF3L, ERP29,
BAX, DDIT4, FSTL4, NEURL3, CPNE7, RAB32, COX4I1, HTR3A, HDAC5, GRN, GMPR, SFTPA2, NPC2, KIFC3, GRINA, EIF1, CCND2, PFDN5, GABARAP, GPX4, RPL29, SAT2, AKR1A1, PHGDH, SLC1A5,
RPS8, ATP5MC2, ERCC5, VIM, RPL23, SOD2, RPL22, EIF3F, MT1X, EIF3K, RPL26, GPNMB, ASS1, MYL2, VEGFB, SIRT2, SDC4, DHRS3, SPG21, RPS24, STX10, LPCAT1, ABHD4, CEBPB, ATP6V0B,
AVPI1, ALPP, CTSD, TMSB10, PXDN, PSME1, EXT1, MZT2A, CNPY2, EEF1B2, CUTA, RPL31, SEC14L2, TXNL4B, MAF, MGST3, DUSP3, COPRS, WWC1, HEXA, RNASEK, COX6A1, RPL28, OPTN, MZT2B,
ZNF114, CCN3, DDOST, SNRPD2, HTRA1, UBC, HMOX1, TPT1, PHF24, CREG2, RPL5, TRIB3, YBX3, PSMB8, PLEKHF1, TRIM56, NDUFB4, TMEM147, RPS25, PEX39, ASAH1, NEFL, RPL30, LDHB, UBXN1,
YIF1A, PCK2, NME2, PLCD3, GNPDA1, JDP2, ARF6, CTTN, JRK, SHMT2, SESN2, TMEM219, BEST4, ATP6V0E1, LGALS3BP, HLA-B, PEBP1, MLST8, B4GALT5, MS4A15, YWHAB, POMZP3, DRAM1, RPS3A, RPL10A,
COX6B1, NMRK1, HRK, CEBPD, RPS5, UBE2L6, SAMD4A, SEPTIN9, BBC3, SURF1, ID3, COQ4, PSMG4, TSEN15, TSC22D3, RPL12, PSMB9, ALKBH7, MMP15, CTSA, PRKG1, ERGIC3, HOXA5, CDPF1, IL6R,
RAB29, SEPTIN12, RPL9, DPM3, GADD45A, CCNI, EEPD1, GM2A, LTAP1, PER1, HSPB1, MCTP1, SPTBN1, RTRAF, EGFL7, PTGES3L-AARSD1, SSR3, S100A9, PABPC1, NIPAL4, RPL27A, GTF3A, SLC39A1, RPS6, COX5A,
ISG15, SNX8, SPIDR, ECH1, ATP6AP1, ISCU, SLC25A3, MAP2K3, RPLP2, TSPAN11, RCAN2, SFXN3, ZNF358, AHCY, RPL35A, CCDC107, TIMP2, CTSB, ALOX5AP, RPL6, AHNAK2, CREB3L4, CMBL, DDIT3, ALDH3B1,
STX3, MPLKIP, THEM6

Decreased expression (301):
JPT1, TGM2, TPM1, REXO2, TUBB4B, MRPL14, RRM2, MYEOV, HNRNPD, KRT17, POTEF, KRT18, DHRS2, CENPM, CCT7, ACTG1, KRT81, IER3, TFDP1, CALM2, PRDX1, UBE2C, NES, TUBA1B, HNRNPA2B1,
HNRNPAB, ATP5MC1, COTL1, BOP1, VPS72, CALR, LSM7, DBNL, RBM3, DNAJC5, PMF1-BGLAP, CCN2, CAVIN1, MARCKSL1, UBB, PDZD2, VCP, CLDN4, HDGF, DNAJB1, HSPA1A, PSMD8, ASL, COX8A, GLS2,
PTMA, CDCA3, CPA4, MRPL30, KCNN4, KCNJ3, HSP90AB1, HRNR, NAA38, DNAJA1, METTL22, NTMT1, PPM1G, EIF3B, PLAUR, PHLDA2, KRTAP2-3, NF2, PSMD2, PSMC3, MLF2, SLC12A7, HSPA8, KRT8, FUS,
ID1, CCDC167, ACADVL, SZRD1, NDUFAF8, UBA1, DYNLL1, CSE1L, CRABP2, LOC112694756, WDR18, CCND1, MAB21L4, L1CAM, EIF6, TIMM13, RUVBL1, RANGAP1, TAGLN, CYCS, FOXS1, STRA6, CXCL14, PPP1CA, UNC13D,
EIF5AL1, WNT11, MYL6, IL18, KRT75, MFAP2, TGFBI, SMARCB1, PLEKHG3, TACC3, DENR, ACOT7, TUBB, NDUFA11, BIRC5, AURKA, SERPINH1, ESYT1, AP2S1, MCM7, SLC29A1, TUBA3C, TNNT1, SLX1B, TUBG1,
MED10, PRPF19, ATOX1, NCAPH2, CENPX, EEF1A2, HNRNPU, DCTPP1, TEF, SNRPB, CCNE1, HAPLN1, POLR2E, TMSB4X, FDFT1, PDLIM7, CRIP2, MCM3, MYH9, AP2M1, SPTB, GRWD1, BMP4, ASB6, DTYMK,
ETV4, MCM5, TK1, SEMA7A, STMN1, RPL22L1, CNN3, TBCB, SRSF2, ITGAE, RAD9A, NECTIN2, DPP3, FIS1, DNLZ, SF3B3, MKI67, ARF3, COL1A1, CAPNS1, TUBA1C, SRRT, TLN1, BMS1, BOLA2B,
FKBP4, HSPBP1, TNNI3, MAGED1, TIMM8B, PTRHD1, RRP36, TEDC1, NUDT16L1, PFDN1, XRCC6, HNRNPA3, ZNRD2, PIKFYVE, RNASEH2C, FHL2, SNRPG, KRT15, PLK1, RAB15, DYNLL2, EZR, PSME3, MTG1, PTGES2,
WNT6, HIRIP3, NDUFA9, FHOD1, DCPS, HNRNPDL, POLR2L, SYNPO, POLR3K, PSMD3, SCO2, SUN2, CISD3, RRP7A, PPP4C, MEA1, FPGS, TRIOBP, C1orf53, SNX5, PDXK, PCIF1, CKB, MRPL12, PCBP4,
GINS2, SLC25A1, HBEGF, JPT2, SNRNP70, BCAR1, RUVBL2, SAFB, SDF2L1, MRPL23, LOC102724023, SOX17, PCBP1, PHLDA1, CLIC3, ASMTL, TINAGL1, TROAP, TOMM40, AIFM2, TUBA4A, SERTAD3, IPO4, ARPC4-TTLL3, PRMT1,
SPATA33, GPRIN1, PMPCA, KPNB1, B9D1, F2R, DYSF, RBP1, CDKN3, ROGDI, EPHB3, MRPS7, DPYSL3, SERTAD1, ATRIP, SRSF7, RPS29, LUC7L, MAPK12, CDCA4, NOL12, NDUFV3, LOXL4, CCNB1, NDUFV1,
RBM8A, MICOS10, TIMM10, FTSJ3, SF3B5, CHTF18, CENPF, CDC6, HSP90B1, PGAM4, DHCR7, HSPA5, KRT80, ANAPC15, SPACA6, SNAI1, LFNG, CYTL1, KRT14, DDAH2, SFPQ, PSRC1, BCL2L12, EIF2B5, ENO1,
STIP1

Gene list: BA-28-XM73_10uM
Dose=10uM, N-(4-methyl-3-(1-(6-(4-methylpiperazin-1-ylamino)pyrimidin-4-yl)-1H-imidazol-2-ylamino)phenyl)-3-(trifluoromethyl)benzamide (Novartis, 46839336)
Link: https://pubchem.ncbi.nlm.nih.gov/compound/46839336
